Gene set: PPDPF
Species: Homo sapiens
Database: Harmonizome dataset CM4AI KOLF21J CRISPRi Gene Perturbation Atlas
Description: pancreatic progenitor cell differentiation and proliferation factor.  (NCBI Entrez Gene Database, 79144)
Set type: gene perturbation
Association: gene-gene perturbation associations by differential expression of gene A following perturbation of gene B
Measurement: gene expression by RNA-seq

Increased expression (249):
HES3, FABP2, ASPA, GYPB, C19orf67, GPR20, SLC23A1, LYNX1, SLC39A2, BIRC3, C9orf152, OLFM4, COL8A2, TYRP1, OR2B6, PNMA5, DDN, SIRPB2, SGPP2, CXorf65, SKOR2, GJB1, KCNJ9, HSD3B7, ACTL7A,
SLC28A2, FOXJ1, CCDC83, BTBD16, SMCO3, DHRS9, TMEM184A, IRX6, CD226, ICAM2, ZNF648, STOML3, FAM9B, SPAG6, GAD2, COL15A1, SPINK13, SPINK14, LRRN4CL, ATOH7, MRC1, RPEL1, HMX3, CHRNA10, STEAP4,
LANCL3, MBLAC1, THSD8, C9orf43, IQCF1, GATA3, SYT15, RNF183, LTB, TAS1R1, TIMD4, BLNK, LRRC3C, ACER1, RCAN3, PHF24, FAM240C, ANKRD42-DT, CFAP97D2, ARMH2, SEPTIN12, MAJIN, CFAP206, TRARG1, FYB1,
STING1, ATP2B3, C1QTNF9, C1QTNF8, CD6, CDH5, CHRNG, WDR87, IGFL2, SPAM1, PRICKLE4, PPBP, ZEB2, ZNF662, CST11, GPR6, HBA2, UBL4B, TFEC, IL5, CYP3A4, ANXA10, OR7C1, SLC25A13, TMIE,
PLCXD3, PRB1, SLC35G6, VAX2, IL21R, TRADD, NIPAL4, CGB2, HCLS1, EVPLL, LMOD2, COX7B2, VWA3B, TAS2R50, CYP1A2, KRT222, A3GALT2, MYF6, CH25H, NOG, CDC20B, CST7, KLHL1, S100A12, RESP18,
ISLR, PALMD, TEKT5, CSF1R, FAIM2, RAB6C, GPRC6A, WNT10B, MEPE, LMX1A, SFTA2, EOMES, CYTH4, DCN, SH2D1B, TEX19, SSC5D, CHRNA6, TBX1, ITGB3, ANKRD55, CRHBP, TP63, GPR62, FOXS1,
FUT3, GRAPL, TCF21, MISP, LST1, OR13A1, CHAD, RHAG, APOL5, ALOX15B, PXT1, FGF17, ABCA10, KCTD11, FUT6, POU3F2, DCAF8L2, PIK3C2G, RTN4RL1, LRRC31, APOF, TMEM45B, CIB4, ATP6V0D2, HP,
ADRA1A, GREM2, OR3A1, ROM1, DYTN, KRT16, GBA3, MC1R, AGT, DMAP1, KRT10, PPP1R9A, FGFR1OP2, USP25, CFTR, SEC14L1, OVOL3, HS1BP3, TRIM8, NUAK1, ZC3H7B, DDR2, RCC1, DRD2, ANAPC7,
DRC4, MAPRE1, S100A14, HMGN5, GNB3, ABCB9, BCL2, STXBP5L, NIPAL1, TGFBRAP1, JMJD7, HEYL, GUCY1A2, PCDHGA6, SSBP3, TMEM41B, PKN1, CHIC2, HECTD1, CHAC1, GPM6A, COLEC12, MAPRE3, PLBD2, CBFB,
SLC1A1, ZC3HAV1L, MAP1B, CCDC134, UTP11, ARL4A, RUBCNL, TTLL4, CHRAC1, SNX8, ZNF880, CERCAM, FMN2, STMN3, PARP8, PCDH12, FAM90A1, SERPIND1, RSAD2, TENT5D, VSTM2L, CCDC13, GPR78, CPLANE2

Decreased expression (137):
TMSB15C, NXPH4, HES4, LMO1, AIFM3, TUBB1, C16orf89, ADAMTSL4, ZSCAN20, ZNF764, CD36, PRG2, CD101, ASCL2, CD86, TNFRSF6B, HEATR4, ALOX15, AGA-DT, SPMIP3, PNMA8C, TMOD4, TNFRSF11B, YPEL4, RAB36,
GCSAM, GABARAPL2, RPS12, LOC390937, DDX49, MALL, CARD18, DAND5, PRSS55, CRYBB3, SEC14L4, FRZB, TDRD10, LMX1B, KLK4, MSMP, GAL3ST2, TPPP3, SDS, PPDPF, EFCC1, TBPL2, HNRNPLL, SDHAF1, SIK1,
TRMT112, ORC5, ZNF695, SET, FDXR, EGFL7, BCAT2, ODAD2, GNG2, SURF1, SAMD1, SACK1H, CLIP2, ZNF845, AGO1, DNAJC1, CHRNE, CNPY3, PSMA3, BCAS1, PVALEF, H2BC17, ADCY8, CDK20, BSCL2,
AADACL3, GSTM2, AP2A1, PARPBP, TCF7L1, TPRA1, PTPA, CPEB1, RPL22, SLC39A14, SHROOM1, PDLIM1, LACTB2, PTPRB, APP-DT, HTATIP2, WNT9A, OGFOD3, EZR, GPR180, SAFB, MPHOSPH6, MXRA7, PPP2CB, MRPL38,
MFF, RPL27, ZCWPW1, SGMS2, LRP5, GLI3, RRBP1, EPHB2, LMNB1, CP, MRPL34, UGP2, DDAH1, NDUFAF8, MTMR7, FAM171A2, ANAPC4, POU5F1, UCKL1, FAHD1, CAMSAP3, NACC1, SLC60A2, VTA1, TULP4,
TUBD1, TPST2, GAL3ST4, SLC5A5, RARS1, TOP3A, FRMPD2, ZNF668, GPD2, PES1, IKZF1, SLC11A2
